CRCGN011_HEPG2_24H:M17
Homo sapiens, Harmonizome dataset Carcinogenome Chemical Perturbation Carcinogenicity Signatures

n-(4-ethoxyphenyl)urea 1.33 um perturbation at 24 h in HEPG2 (Carcinogenome)

Set type: small molecule perturbation
Association: gene-small molecule perturbation associations by differential expression of gene following small molecule perturbation
Measurement: gene expression by L1000 assay

Increased expression (42):
- LCN2 (lipocalin 2)
- P4HTM (prolyl 4-hydroxylase, transmembrane)
- NUDT9 (nudix hydrolase 9)
- TLR4 (toll like receptor 4)
- EPHB2 (EPH receptor B2)
- SNAP25 (synaptosome associated protein 25)
- RPL39L (ribosomal protein L39 like)
- RRS1 (regulator of ribosome synthesis 1)
- CCL2 (C-C motif chemokine ligand 2)
- GPER1 (G protein-coupled estrogen receptor 1)
- TREM1 (triggering receptor expressed on myeloid cells 1)
- KIF5C (kinesin family member 5C)
- SETD3 (SET domain containing 3, actin N3(tau)-histidine methyltransferase)
- PDE1A (phosphodiesterase 1A)
- GNAI1 (G protein subunit alpha i1)
- ISL1 (ISL LIM homeobox 1)
- CEBPZ (CCAAT enhancer binding protein zeta)
- DIPK1A (divergent protein kinase domain 1A)
- PAAF1 (proteasomal ATPase associated factor 1)
- OLFM4 (olfactomedin 4)
- IKZF1 (IKAROS family zinc finger 1)
- EPHA3 (EPH receptor A3)
- LSM1 (LSM1 homolog, mRNA degradation associated)
- GSTZ1 (glutathione S-transferase zeta 1)
- SGCG (sarcoglycan gamma)
- FUT1 (fucosyltransferase 1 (H blood group))
- POLD3 (DNA polymerase delta 3, accessory subunit)
- MRPL33 (mitochondrial ribosomal protein L33)
- ACP3 (acid phosphatase 3)
- TBXAS1 (thromboxane A synthase 1)
- SLC4A8 (solute carrier family 4 member 8)
- SNX7 (sorting nexin 7)
- FOXJ3 (forkhead box J3)
- PGAM2 (phosphoglycerate mutase 2)
- NMU (neuromedin U)
- NCF2 (neutrophil cytosolic factor 2)
- CYCS (cytochrome c, somatic)
- CEP57 (centrosomal protein 57)
- DEFA5 (defensin alpha 5)
- LIFR (LIF receptor subunit alpha)
- TWIST1 (twist family bHLH transcription factor 1)
- MSMB (microseminoprotein beta)

Decreased expression (44):
PECR, TRIB3, LAP3, CNDP2, ST6GALNAC2, MRPS2, CDC20, UGDH, IARS2, GRWD1, HSD17B11, MAP7, DNM1L, SCAND1, PCCB, FAIM, PKIG, RNF167, NRIP1, LOC124907782, HEATR1, GDF15, DCK, DHRS7, NUDT13,
CTNND1, HAUS3, TNIP2, EIF5, UGT1A8, SPAG4, IP6K1, ZBED1, PLEKHJ1, CAPRIN2, KLF6, ALS2CL, GUF1, LAD1, DUSP5, SLC7A5, ACSM3, CA8, WDR19
